Gene set: LJP006 PC3 24H-HG-5-88-01-10
Species: Homo sapiens
Database: Enrichr library LINCS L1000 Chem Pert
Set type: genes differentially expressed after treatment with a drug or compound
Resource: https://clue.io/

Up-regulated or higher (36):
ABAT ACTA1 ACTN2 ALDH2 ATP6V1D CAMK2N1 CEACAM6 CHI3L1 CLDN7 CRYAB DDX3Y EIF1AY FXYD3 H2AC6 HBEGF IL1B KLK10 NFATC3 NLRP2 NRN1 PHACTR2 PRSS2 PSPH PTGS2 RHOB
RHOBTB3 S100A14 SELENBP1 SLPI SPINT2 TFF3 TIPARP TNFRSF21 TPD52L1 TTN VEGFA

Down-regulated or lower (23):
FZD6, FBP1, EPB41L2, SOSTDC1, MT1M, SNRPA1, DCHS1, SRSF7, ADRB2, SLC39A8, MT1X, GBP1, GOLT1B, TSPYL5, AZIN1, ARG1, XIST, STRAP, PLBD1, KIF14, STOM, NGRN, PBK
